LJP006 LNCAP 3H-BMS-345541-10
Homo sapiens, Enrichr library LINCS L1000 Chem Pert

Set type: genes differentially expressed after treatment with a drug or compound
Resource: https://clue.io/

Up-regulated or higher (29):
- SATB1 (SATB homeobox 1)
- SNAP25 (synaptosome associated protein 25)
- FLOT1 (flotillin 1)
- PLBD1 (phospholipase B domain containing 1)
- CHI3L1 (chitinase 3 like 1)
- DNM1L (dynamin 1L)
- COMT (catechol-O-methyltransferase)
- ITGA3 (integrin subunit alpha 3)
- L1CAM (L1 cell adhesion molecule)
- KCNMA1 (potassium calcium-activated channel subfamily M alpha 1)
- NTS (neurotensin)
- C7 (complement C7)
- HLA-DQA1 (major histocompatibility complex, class II, DQ alpha 1)
- CALR (calreticulin)
- TMEM45A (transmembrane protein 45A)
- ADH1B (alcohol dehydrogenase 1B (class I), beta polypeptide)
- CD36 (CD36 molecule (CD36 blood group))
- G6PD (glucose-6-phosphate dehydrogenase)
- S100A8 (S100 calcium binding protein A8)
- RBP1 (retinol binding protein 1)
- S100A9 (S100 calcium binding protein A9)
- EREG (epiregulin)
- SGCB (sarcoglycan beta)
- TMEM158 (transmembrane protein 158)
- NMU (neuromedin U)
- TPM4 (tropomyosin 4)
- SERPINE2 (serpin family E member 2)
- AQP3 (aquaporin 3 (Gill blood group))
- SCG2 (secretogranin II)

Down-regulated or lower (41):
GLUL, FOXO3, USP1, ADRB2, MED13, MSX1, FERMT2, GJA1, SCGB2A2, TIPARP, SGK1, WEE1, TBPL1, ZNF217, STC2, PNMA1, BTG1, DDIT4, SCGB1D2, KLF4, PLPP3, MAT2A, CDK7, ZBTB18, EGFR,
NCK1, CDKN1B, EIF5, TFF3, CEBPB, MAFB, PROM1, GNA11, BAMBI, XBP1, MYC, DNAJB1, DKK1, SESN1, CDC25A, NET1
